LJP006 BT20 3H-geldanamycin-10
Homo sapiens, Enrichr library LINCS L1000 Chem Pert

Set type: genes differentially expressed after treatment with a drug or compound
Resource: https://clue.io/

Up-regulated or higher (54):
AARS1, ACSL3, ATF4, ATP2A2, BAG3, CAPG, CCNG2, CHAC1, COL4A5, COL4A6, CREB1, CRELD2, CXCL13, DDIT3, DDIT4, DDX3Y, DES, DNAJB1, DNAJB9, EMX2, FAS, G0S2, GSN, HERPUD1, HLA-DQA1,
HMGCS1, HSP90B1, HSPA1A, HSPA5, HSPA6, HSPA8, HYOU1, IGKV1-5, JADE2, JMJD6, JUN, KDM5D, LDLR, MANF, NFIL3, NKX3-1, PMAIP1, RPS4Y1, SIK1, SLC38A2, SPATS2L, SPP1, SPRY1, SVIL, TIAM1,
TRIB3, TSC22D3, VEGFA, XBP1

Down-regulated or lower (44):
CTSS, F2R, PFN2, NRN1, CDKN2A, AMFR, ID3, EIF2S3, COL3A1, TMEM45A, BST2, GREM1, IFI6, CD59, CCN1, FABP5, FGFR3, THBD, EIF5A, KRT20, ARHGDIB, HOXA10, CD24, COL1A2, LOXL2,
SPARC, UCHL1, IFITM2, PLBD1, ADM, IL7R, ANXA1, HBB, SATB1, TYRP1, IFITM3, COL11A1, CD36, TLR4, ARHGDIA, IFITM1, KRT23, THBS2, VCAN
